CPC019 HT29 6H-BRD-K40956802-10.0
Homo sapiens, Enrichr library LINCS L1000 Chem Pert

Set type: genes differentially expressed after treatment with a drug or compound
Resource: https://clue.io/

Up-regulated or higher (20):
ABL1, ANKRD36BP2, ARHGAP28, ATF4, BCAT1, C5, CA12, CALD1, CCL5, CDC45, CLPX, CYP3A43, DSG2, EHMT1, FOXD2, GNG11, PRB1, PTK2B, PVRIG, RASGRF1

Down-regulated or lower (28):
NPAS1 ATF5 CDC14A CHML HSPG2 PRDM5 APOE TBC1D1 BTD HUNK TAF4 COPS7B IL17RC COPS8 L1CAM ATP2B1 ALPK1 PRPF4 TRPM3 KIF18B USP15 ACAA2 RTN3 PHKA1 MLEC
COPZ1 TADA3 IDUA
